Organism: Homo sapiens
Source: Enrichr library Drug Perturbations from GEO 2014 (part 1 of 2)
Set type: genes differentially expressed after treatment with a drug or compound
Resource: http://www.ncbi.nlm.nih.gov/geo/

Up-regulated or higher (5336):
AK026764, GCDH, ARB2A, LOC90784, ZNF511, KIAA0485, GRWD1, LMNB2, LSM1, VILL, EXO1, NUDT4B, AGL, BE467916, LLPH, FNTB, DNAJB6, IQSEC1, KCMF1, FMNL2, ATM, FGFR4, DYNC1H1, RNF126, PDXK,
TMT1B, ZBTB47, AI569482, DIS3L2, ENTREP3, ELFN2, KICS2, SIRPA, SIK2, TP73, RTN4RL1, LPAR3, HIC1, OGFR, AQP4, MAN1B1-DT, TBCD, ZCCHC7, N40551, ZNF618, RNF168, NAA25, SLC67A2, EME1, AI743880,
MED16, RARS1, AA046241, BC040166, GRPEL1, TPM3, HSPA5, AA135722, AV702787, RTP4, LINC00628, PDE3B, IER2, MRPS18A, GCN1, AW511032, 220915_S_AT, PRPF6, GNGT1, DGCR2, NDC80, AI692591, RSL1D1, NDUFV3, FAM162A,
227501_AT, ERI3, MREG, EIF3J, VPS26C, BE672858, CDKN2D, GPAT3, TRIM16, HDAC4, H4C8, OPA3, CDC20, MTHFR, CHN1, AA526970, TMCO2, COMMD5, POGLUT1, HSPA9, BOLA3-DT, SEPTIN2, FSTL1, MIR17HG, AI816849,
ZNF818P, RAB40C, DOT1L, CSNK1A1P1, DUSP28, THPO, MTRR, KIN, SPATA13, C1QTNF3, SEC16A, FAM24B, PCBP2, MIEF1, CSK, ARFGAP1, HNRNPUL1, TIAM2, BCLAF1, BG533580, MCM3AP, TTC1, SBF2, 236336_AT, E4F1,
SLC35D1, RGPD2, CDK2AP2, PHETA2, USP10, USP7, AW337166, MDN1, AA528070, AHCTF1, AA534722, MORF4, CTNNBL1, ABCE1, PPP2R5E, RPS19BP1, SNORD89, PA2G4P4, STRIP1, ELL2, PNKP, TBC1D14, NDUFS7, RHOT2, ZNF692,
C1orf220, TMEM35A, GRTP1, NAA50, SLC38A11, SMN2, QSOX2, SSR3, ALDH7A1, RHBDD1, TXNDC15, LOC100287210, TMEM45A, ZMIZ1, AI056616, GRB14, TMEM116, BAIAP2-DT, CDCA3, SDC1, TCOF1, PLPPR5, DDX39A, REEP4, ETAA1,
PAFAH1B3, SLC17A3, AGPAT3, HGH1, PRMT1, 241865_AT, MCF2L, MTHFD2L, AA758732, MIR1915HG, LSM3, RABEPK, ABCB9, TTLL5, MAIP1, HNRNPUL2, KLC1, ZNF22, RBM4, AGAP4, CFLAR, LARS2, BF514098, LOC729088, JAKMIP2,
ESRRG, RPUSD1, GULP1, ZNF451, DR1, FAM117B, CALML4, AL122122, SYNPO, AI733792, METTL1, RARG, CCDC138, GRK4, BF970431, AK000864, FBXL19, LOC389765, UPF3A, LOC100288685, R41296, R59869, PPIB, JAM2, MRPS16,
PDS5A, ANP32E, IRX3, T75499, TRIM66, AK023427, HOXD8, RPL18AP3, RFT1, DKFZP564C152, FH, AL117598, 242890_AT, CDK14, ECSIT, FAM162B, ISL1, LOC100129361, SPMIP4, USP46, F11R, ABHD17C, AK026273, ARRB1, PXMP2,
NES, MAL2, CCNQ, ELOC, THRAP3, TAFA4, SURF2, MSMO1, DDX59, BBX, CDK12, BU678407, IL36A, AW298070, STARD10, ITFG1, AA700650, LOC729218, TRAM2-AS1, PPIA, GPC3, FAM111B, APBA3, GPR180, NUP155,
INHBE, XXYLT1, BC016787, NCOR2, PHF3, NARS2, UTP11, TCEAL8, MGRN1, SPIN1, RTCA, AMD1, RPL36AL, GIT2, QTMAN, MYLK, TSEN15, AK022793, DAP, ADGRD1, SMG9, SMO, PHF13, RBL1, POLR2D,
TRMT6, ATXN2, EIF5, OSBPL11, NUP98, COMT, EEF2K, GOPC, AP1M1, ARG1, AW296303, HDDC2, AA827728, NSUN4, AK2, QTGAL, LOC401068, PPM1L, SYMPK, MRPL28, REXO4, VEGFD, AOPEP, DDX39B, SLMAP,
MAP2K2, USP49, SEH1L, BRD4, AW979276, VARS2, RBM10, BF968097, TIMM17B, SF3B2, EBP, SUDS3, LRRC61, AL137609, TPM1, GIPC2, SLC71A1, RRP1B, CDK13, R25153, CLCN7, TTLL12, MED23, AK055960, RRP15,
RNF166, ARIH1, ACBD3, RAD51, NIP7, AL831906, BC042992, AI935054, SLC66A1, AI870547, AK021505, MSTO1, APH1A, FBXL20, UBL7-DT, AA156297, AI420959, CCAR1, VWA8, AL359605, GREB1, SLC39A8, AW293296, SMIM2, DYRK4,
KRT23, ERO1A, NUP188, AA167323, H2BC10, SF3B3, CADM2, AL049301, HNRNPA0, SLC43A3, UBE2K, ATPAF2, BE672291, CARD10, PLEKHO1, CYB5D2, BF445031, TKFC, ZNF764, BG771696, SFPQ, ANXA11, MRPS28, SSU72, AI741292,
UTP20, BRIX1, CRELD2, MTHFD1, CYP3A7, LOC100505880, HSPA4L, HEMK1, AW836210, AFF3, AA825721, CENPI, AW296028, MRGPRF, ARHGAP11A, SAE1, ACO1, CAMTA2, COQ4, ANKIB1, NSD3, CAPN10, AW974815, LINC00460, AA001390,
SGSM2, ZNF83, MTMR4, PTP4A2, UBP1, SETD1A, MTG1, BRD2, SRSF9, PDPK1, GAS2L1, CCNA2, KIF18B, PI4K2B, 236460_AT, FBXL6, EPHA5, RASSF1, DNAJC15, AI360832, IBSP, DMAC2L, PRRC1, ECI1, MYO1D,
1557804_AT, HSPA8, SEC24A, FAM53A, NOX4, RAD23A, AI733564, AI161380, LOC253842, MVD, NDUFAF5, CDT1, NXPE3, IGF1R, PACS2, PRC1, ZNF639, THG1L, NPIPB5, DDAH1, AW970112, SLC52A2, PID1, SETD9, RABEP1,
COASY, AW590838, ZNF653, MCUR1, KRAS, ZNF787, STIMATE, CNKSR2, CHSY1, ATG10, H1-10, C6orf47, PRDM6, MRPL15, H2AC13, CUL7, PABPC3, THAP7-AS1, B4GALNT1, LOC100505712, AW973253, RBPJ, KANSL1L, U50277, HEATR3,
BF940192, LOC729680, R41431, HSCB, MAGI1, TTYH3, EYA3, SNHG7, SNRPD3, NUDCD3, CNOT11, MRPL17, PLCZ1, SH3GL1, ZNRF1, BE551142, DOHH, ANKRD50, AVL9, BORA, GGA2, CNPY2, MESD, AMZ2P1, MCPH1,
WDR4, DYNC2I1, HSD11B2, AA026388, BCAT1, NFIB, TULP4, PTGES2, ICAM3, NAGLU, 240892_AT, IRAK1, AARS2, 227663_AT, CENPL, SLC33A2, LOC100130219, DBP, GTF3C3, PER2, SRPK2, HAMP, LIN52, LOC100289550, HNF4G,
NR5A2, SOFU1, PGLS, GPATCH2L, PITPNC1, SNRPA1, C1orf35, PDIA3, IARS1, CBX5, MDP1, BOP1, ADH1A, ZNF174, NUFIP1, PTRHD1, UTP14A, ZNF253, POLE2, CBX3, LINC00662, MRPS31, HSPD1, MMRN2, PUSL1,
FDX2, NDUFB7, RYBP, SHOC1, GATAD2A, ACVR1B, ZMYND11, ATRX, BF477544, LOC100129195, ATAD3B, PPWD1, DEPDC1B, BF437720, EOLA2, ZNRD2, TMEM161B, H4C3, RHOF, RUNX2, LRP5, 241156_AT, MRPL13, MIR570HG, EEF1A1,
GABPB1-IT1, FAM169A, CWC22, AK024988, LAMP1, SPATA45, USP13, BF674069, C9orf85, BC038780, PTTG1IP, ZFR, POLR1E, AI808327, MDC1, PPP2R2A, ZBP1, AI184127, GMPS, ANO3, GEMIN7, MRFAP1L1, ALYREF, RSBN1, MTARC1,
AA435933, LRIT1, EEF1AKMT1, MRPL50, TNRC6C, PRMT5, ZNF706, HFE, BC019875, MTO1, 216387_X_AT, AL137705, EGFR, TTC39C, DDA1, MRPS5, LOC100859930, ARHGAP21, AW297257, PRMT3, POLR2H, RMND1, AW439817, RUMY1, TNFSF13B,
LINC00710, SRR, AL389956, TTC39B, GEN1, SMNDC1, AU147591, ILF2, GKAP1, LOC642846, PTPRD, CHORDC1, CUL4A, RRP9, ATXN7L3, SMCHD1, CTH, NAIP, RSL24D1, CBS, TOMM20, AW242820, TBL1XR1, EIF4ENIF1, B3GNT1,
W58461, TP53I13, 242113_AT, CTNNB1, BF476152, IBTK, POLR1D, METTL4, GIN1, TYW5, GPN3, SCAND3, MTERF4, ARAP2, LOC100286993, UROD, 217598_AT, SLX9, SLC17A9, TRIM4, LOC100310756, GPATCH4, AI953354, NCLN, EEIG1,
MKLN1, AW090199, TSR3, HACL1, AW601184, 220855_AT, TIPE1, EEF1AKMT2, SASS6, ASL, PGM3, SNRPG, KIF20B, ZNF599, PGP, SMARCA1, SHF, SLC10A7, LOC100289297, ZNF621, LOC401320, 239366_AT, USP40, DST, DACH1,
TADA1, DGKD, DDR2, MYO5A, PIDD1, ZBTB8A, COL18A1, FBXO5, ZRANB3, NAALAD2, DPY19L4, PSME3, MAF1, SKIDA1, PTMA, SSTR5, LETM1, SLC1A3, NUPR1, BRCA1, ZSWIM7, RIMKLA, PSMD14, NT5E, RPL7A,
INVS, TNFSF10, ANAPC11, LRP6, SNORD50B, 228180_AT, PSMB7, SELENOO, H15087, RPL13P5, TMEM132D, TRMT10A, AW298119, PRSS27, SLC15A4, LOC100290215, ETF1, GCFC2, EIF4B, AIRIM, LOC494150, MECR, MRPL24, CNOT2, EIF5A,
ZNF700, ZSWIM8, AU157823, ZFPM1, 239735_AT, BCL2L1, TUBGCP6, ZC3H6, YARS1, ECI2, LARP1, DCUN1D4, AI446064, LEMD3, BF447286, CCDC18, SLC7A11, FANCG, PITPNA, SLC4A1AP, MRPL27, SP1, RNPS1, SSNA1, PTPRC,
DDX3X, TTTY6, KIF15, VAPA, TXNL1, FBXO11, RBMX, GPM6A, PAK1IP1, MEIOC, TVP23B, MLLT10, AGO2, MRPS12, ATF4, LHPP, 236924_AT, RPL5, SPAG5, HMMR, PIEZO2, 241798_AT, ARID1A, AW134523, TMEM126B,
LOC100507636, ALDH5A1, AHSA1, IRF2BP2, RBM6, MYDGF, LOC100129502, 217155_AT, MYBBP1A, VARS1, G6PD, PBX2, CERNA1, CAVIN4, NUCLEOLIN, ZBTB14, ECPAS, URI1, AU147194, SEPTIN7P2, MOB1A, TRABD2B, ARPIN, IKZF2, MEN1,
NXT2, ARL6IP6, SEC24D, COP1, BRWD1, RCAN3, RBM33, PPOX, MAP3K4, PDE8A, PYCR1, HTRA3, FAF1, GK5, GALNS, CMTM1, CENPN, OSBPL8, PIGP, CYP51A1, FDPSP2, NDUFAF1, 239228_AT, NXT1, HYMAI,
TMEM120A, SF3A1, COQ8A, SDCBP2, BG026159, THOC7, KIFC1, MRPL35, MRPS26, TIMCC, PILRB, MRM2, AA747287, BF224204, MBD2, H68862, BC017989, C6orf163, RAE1, TFDP2, AA700768, FRA10AC1, NFXL1, ARL16, BI791845,
NAP1L1, TRIM39-RPP21, ILKAP, KBTBD6, DNAJC5G, RPL26L1, EIF4EBP1, 216583_X_AT, COA8, THOC6, LRP3, FAM149B1, ALPK2, QRSL1, MCM4, ING3, AZI2, ACSL4, RTN4R, ICMT-DT, SUPV3L1, POP4, IL1RN, SHCBP1, HINT2,
THAP10, RPS27A, RBBP6, GINS2, PC, HSPA1B, LSS, LRCH3, N51961, STIL, FZR1, MANF, THOC2, FBLN5, LIG3, LCMT2, 244802_AT, LOC285033, XCL1, ETV3, AKNA, OR2H2, ZSWIM5, NADK, ANKRD9,
TBC1D4, KBTBD7, COPG2, WDR18, TIA1, ANAPC7, SLX1A, C11orf52, ALKBH3, NME1, AGO3, CYYR1, 228721_AT, ZFYVE16, IRF3, U31738, RNF144A, TUBB1, AV702506, EBAG9, AI809762, AL049263, RB1CC1, PPP1R16A, VRK1,
AI343275, MED10, LOC648987, HCG2P7, EEF2KMT, ZNF518A, AI743120, T97999, LEPROTL1, CCT8, HYCC2, SP3, R43486, ROR1, WASL, ALKBH4, DARS1, AW080028, KAZALD1, TWNK, TMEM254, LOC100506325, CECR2, MED18, GCAT,
AW015920, NR3C1, 213536_S_AT, GATD3, CISD3, GLRX2, DUS1L, BAZ1A, SH3BP4, CCNB3, RAD18, TFCP2, BE671727, SH3PXD2B, ZNF316, COMMD9, NM_024735, NCAPG, AI084489, 229859_AT, BOLA3, THAP12, CENPV, TIMM17A, CACYBP,
MAT1A, TRMU, PRKAG2-AS1, DHX30, CHAF1A, DCTPP1, BRD10, OXNAD1, IFRD2, LOC100420758, CCT6A, STRA13, PI4KAP1, LOC283683, UTP23, SLC29A2, XPNPEP3, 228541_X_AT, SIRT7, FBXL14, FLAD1, HEXIM2, AL133570, SMC4, NFYB,
HDGFL2, SLC36A4, NAA40, CLSPN, AI613089, SLC35E2B, TLCD3A, AF113675, ZZEF1, W02209, JMJD4, SPG11, AL832405, RIOK1, GMNN, HNRNPA1P33, CHRAC1, METTL26, AKR1D1, GMCL2, DPY30, CEBPZ, CACHD1, TMEM128, 235926_AT,
FOXP2, DCUN1D2, NDUFAF3, UQCRB, PDK2, CACFD1, SEMA3A, CREB3L2, CKAP5, AL833239, MID1IP1, TRIP11, UBE2T, PIGQ, SRSF1, GNL1, AA807545, INO80D, ZNF519, SLC7A2, EMC9, FBXW7, KMT2C, CARHSP1, QNG1,
DCUN1D1, POLDIP2, GPAT4, UBE2V2, ECD, RBFA, LOC100129858, NKX2-8, POP7, ID2B, PPARGC1B, AI208857, CATX-1, EDF1, CHDH, BLM, EPRS1, GNL3, BC035768, MAK16, ZNF561, BC033698, DBF4, INO80, TRIT1,
MACROD1, EVI5, FMN2, CCNF, RAB3C, SEMA6A, TEN1, 240654_AT, R00975, 214110_S_AT, PDP2, COX11, NELFE, MRPS18C, CAPRIN1, ARPC1B, PDCD2, CHLSN, SFXN3, 238178_AT, FCHSD2, HRG, LPCAT1, AZU1, AK024108,
FBXW12, CREM, ABO, 243846_X_AT, ATP5PO, ALDOA, CYB5B, SAR1B, FBL, CLPP, BORCS8, FAM204A, GAPVD1, PRKCE, SPEN, HDDC3, TELO2, 244803_AT, FASTKD3, 237768_X_AT, DEF8, ATF5, SLC51A, GABPB1, PDE11A,
ENDOD1, SNRPN, PIF1, NIPBL, AI052308, 242928_AT, SPATA2L, MSS51, CTCFL, 240588_AT, NHLRC2, PXK, ZBTB35, HNRNPA3, IGHMBP2, TMX2, VPS53, FST, DMXL2, UNC50, VWCE, TRIM59, DPH5, CMTM7, CIAO1,
NEK4, MELK, ANAPC1, MRPL54, MAP3K20, HIF3A, TBC1D8, HMGB1, PRRC2C, PIEZO1, SLC49A4, TSN, UBL4A, MAMDC4, H16725, DPH7, ANO10, SNRPE, OSBPL2, HAUS3, GLYCTK, RAD51C, TMEM97, ISOC1, ATG4B,
EMX2, AI653381, THUMPD1, TNPO2, YTHDF2, PRPSAP1, ACYP2, ATXN1, RTN4IP1, CNBD2, TAOK2, 240549_AT, CDCA2, COMTD1, ACSM2A, PABPN1, DNMT1, INTS5, MTFP1, XPO1, PTGES3, BCL11A, PHLPP2, RREB1, PTPMT1,
CNGB1, UBE2S, UGT8, AK021913, H3C4, DNAJA3, AW513672, TOP3B, MGST1, NHERF1, IMPDH2, LSM14B, CDK5, DYNLT2, ALG13, BC029450, MAOA, BG433088, CSNK1E, SIAH1, MBD6, ATAD2, CHEK1, H57111, AV735587,
TYRP1, ZSCAN12, TMEM201, NAA15, NEK8, HAX1, UNG, EARS2, SPAST, PDIA6, CRYBB2P1, AFF1, RP9P, RBM27, PTBP2, RBFOX2, OFD1, BC008637, PARP11, NPM3, AEN, ANKRD11, PPIG, INTS1, PTBP1,
LOC389906, KANSL3, GARS1, SF3A2, UTP14C, GOSR2, PKD1, ADI1, AI130690, BC014056, 240451_AT, BE551451, SLC9D1, NCAPD2, NAAA, SPDL1, HPS3, SH3KBP1, AV761453, H2AC6, WDPCP, GTF2F1, NT5DC1, LRRC8E, AI939363,
BCDIN3D, BF436101, IPO4, 217647_AT, AK024255, AUTS2, DOCK1, NEK1, LOC642313, VASN, BC041658, FADS2, UFSP2, GFUS, LRFN3, AI090720, AW294604, CDPF1, AI962630, DMAP1, TIMELESS, SLCO4C1, 242633_X_AT, TFPI, SLC51B,
COMMD7, BF115786, BF840360, CCNY, BE383308, SOAT1, TIMM50, LONP1, CDHR3, TMEM68, BC012943, LOC100652772, GOLGA2P5, CHCHD5, EEF1D, H60689, RBM28, ATP2C1, DPM2, MRPS15, MGC27345, CCDC61, AW444899, NPIPB3, LIFR,
EGLN2, FHOD3, FMN1, LOC100506365, BCOR, ADNP, BC039471, AFG3L2, TRIM41, PSIP1, STKLD1, THTPA, CASP8, ZNF385B, TERT, IMPACT, WDR76, ZNF22-AS1, ENOSF1, CRNDE, NDUFB2, AI688631, ETV1, ABCB10, AI656728,
BF109370, BE645256, ALDH1B1, PLEKHG6, NOC4L, TPGS1, AA703523, 235837_AT, NDUFV2, TACC3, 240564_X_AT, TMED2, PLOD1, MDH1, TRA2A, MSH2, ATF7IP, GRK2, SLC39A4, PDHA1, RIPPLY2, AI459554, ZNF688, PYCR3, PLK1,
SUV39H1, ZKSCAN3, ZDHHC8, MRTO4, BF198144, LIG1, TRMT61A, CDKN1C, RPP38, ANP32B, SPATA18, BF512491, AMELX, BC011941, NCS1, CPSF4, ZKSCAN7, ERCC5, EEFSEC, BC042046, RACGAP1, INPP5A, LCOR, LOC728554, OXCT1,
PHPT1, IREB2, LOC100271836, SIRT3, 229587_AT, RRP1, MEGF8, RGS14, FAM111A, KCTD1, PRDM2, SPCS1, PYROXD1, CHAC1, EIF2B3, KIF13A, ECE2, SLC12A8, THRB, BF433749, CEP78, MCRIP2, KIF22, VPS13B, HMGB3,
TMEM203, PSMC3, TSC2, PPIF, EME2, ITFG2, PRCC, LOC100509683, SHANK2, TBC1D5, ZBED5-AS1, LOC283335, NELFB, MIDN, PIR, FAABTP, MARCKS, FBXO46, RPUSD2, SLC2A4RG, NKAPD1, C8orf33, VPS26B, TIPIN, 241718_X_AT,
PRDM16, MIS18A, RAB3D, CHST13, FPGS, CHERP, CTCF, RBBP4, WDR46, MRPL30, GALNT13, PACRGL, NDEL1, ANKMY1, EHMT2, EED, ADAM23, LSM14A, TRIM27, MGA, GPC6, CARD18, WDR24, TMEM214, HS6ST2,
AKT1, SLC25A21, KCTD6, EXOSC9, PPIC, AA825243, ZHX3, PMPCA, CSTF2, ZNF217, AP5Z1, NANS, NUBPL, PJVK, USP1, LOC339524, AK074371, PPP6R2, MTMR6, BF057073, PANX1, ING5, TRMT112, PTP4A1, QTRT1,
242333_AT, TASOR2, MCAT, GPANK1, WARS1, SLC35B1, ARHGAP19, AW300131, FRK, ENPEP, ANKRD39, HSPBP1, CCDC163, UQCC2, SARNP, AI340002, USP45, BUB3, QTRT2, SPOUT1, L2HGDH, H2AC16, AA524123, USP34, PELP1,
STAU2, 242490_AT, SAP30, TUBE1, LRPAP1, MAGOHB, SIN3A, R3HCC1, NUP50, ARID1B, GSR, NCOA1, LOC100505912, PECR, LOC100288693, KDM4B, ARL4D, AI146467, KHDC4, SFT2D1, H2AC5P, XRCC3, KCNJ3, PEMT, AW006409,
SLC22A1, KCNE5, ZRSR2P1, COG7, ZNF608, MMP16, CLPB, TBCA, VCPIP1, OR2B2, D81004, FAM27E3, 221419_S_AT, ALS2, DENND1A, ADM5, MORN4, RTKN2, ADRA2C, ARL13B, AF086242, 1556984_AT, TRIM73, H2AC11, MACO1,
KNTC1, TRIM11, FOXK2, BCL6, SMYD4, AK094548, MATCAP2, SPAG9, ERMP1, TMEFF1, PPP1R2C, PRRT1, U2SURP, OGFOD1, UBE2R2, MGME1, SFMBT1, PRMT9, NFIA, AI435073, ZBTB2, CETN2, 230874_AT, HSD17B2, TSPAN4,
UNKL, NUDCD1, BTG3, LRRC37A3, PCLAF, AU148213, GFPT1, 242673_AT, FAM53B, RMI2, MCEE, NUDT21, BRD9, METTL3, CNDP2, GAMT, MSTO2P, UTP15, RFXAP, AL049285, TSLIG2, ASCC3, EPG5, PIH1D1, TRAIP,
POC1A, RACK1, PCOLCE2, NUTF2, AL080190, LOC283868, C17orf75, SLC25A6, ANKS3, VSNL1, RPUSD3, BC034795, PAPOLA, AI424786, AL360198, TMC6, C9orf40, PTCD2, AK001582, MECOM, COQ2, 239892_AT, PTPN2, OTULIN, CDC45,
ARHGDIA, ZNF124, AI684439, FKBPL, HECTD1, CKAP2L, SAPCD2, SSTR1, PRKAR1B, TTPA, AF289551, TNKS, NUB1, PPP2CA, PSMD7, C1orf52, LOC100287015, LOC96610, TAF1B, HRAS, DDIT4, HPRT1, EXOSC3, KCTD3, RNASEH2B,
SSH2, DUSP26, TMED10, RCC1, FANCI, SCD, CRYBG1, PHTF1, NCOA5, LIME1, CREBZF, LANCL2, PAM16, AXIN1, ZDHHC3, LYRM4, DDX55, R61857, PANK4, MED8, ZNF37A, C19orf25, RSPH14, BG389789, 210230_AT,
ALG14, MPZL1, FAM174C, AV722510, AI863675, BCHE, HNRNPA2B1, PIK3C2B, PHRF1, DUSP7, INSR, DBN1, SREBF1, LOC100510175, TMEM256, GALM, AA565051, ETNPPL, DNAJA1, CDCA7L, PES1, NSRP1, ZFAND1, LMF1, BC030754,
AK055877, AI797163, AA724134, 241873_AT, DEPDC1, BE962709, CTBP1-DT, ZBTB46, EHBP1, CNOT7, AI287817, PSRC1, TM7SF2, MRE11, RAB23, UBE2I, CETN3, NKTR, MSH6, SUCLG1, AI949912, MTF2, CEP350, IL1RAP, MPHOSPH9,
ZNF655, MRPL19, LINS1, STOX2, PRKD3, CCDC186, PXYLP1, NOP53, NSF, LOC254057, ZKSCAN5, BAIAP2, CYC1, EBNA1BP2, NFX1, RASL10B, SDAD1, UBE2C, SLC25A33, SECISBP2, HJURP, LOC100129637, ZFYVE21, SQLE, AI803010,
DNAJC19, FLJ20464, PRPF31, PA2G4, LFNG, SLC38A6, ADPRHL1, 229329_S_AT, CENPM, BE219380, CENPH, ANTKMT, HAUS2, LARP4B, LGALSL, PCLO, UBE2E2, RNF216, GRIN2A, NUP210, LOC100506125, IL23A, FSTL3, 217313_AT, CMBL,
TMEM39A, ZNF346, NRXN3, APBA2, TTC9C, CEP95, TMEM120B, AI927957, TMEM63A, FNDC10, PIGW, MID1, SLC30A9, AVEN, CCDC149, C2orf69, COPB2, FAIM, ATG3, C1QTNF12, TYW3, BE670536, MORC2, NDUFA11, MKKS,
BC041425, SMAD4, MASP1, MRPL43, NDST4, N34402, LDAH, GORASP2, RUNDC3B, AA705396, FAM86B1, AF070625, W68845, CENPO, MCM7, CTDNEP1, SIVA1, BF026578, MED4, DZIP3, AL109716, MRPS2, C1GALT1, RAP1GDS1, SMAD2,
H3C10, RNF32, MAF, EEF1E1, AY094612, C8orf82, R40373, AU147295, MROH1, TOP1, THUMPD2, MYCBP, RAB12, USP42, CUL5, LOC100133660, CNP, POLR2C, HOXC9, CPT1A, BF245243, TLK1, D59630, UBE2G1, EIF1AD,
RAC3, AI800895, RAD52, SF1, SYNE3, GRIA3, PKNOX1, TRMT2A, CRHR2, BF542107, LBR, NUDT16L2P, PPP1CB, SGO1, RRP7BP, NTRK2, IFNLR1, JMJD8, AL713703, BF591282, KHDRBS1, ANXA13, AL832404, AA211369, MRLN,
ZNF207, PELO, LEO1, ABCF2, NUP62, KHK, ANKLE2, WNK1, CDCA5, AA894564, LOC81691, CENPF, FBXW5, FRZB, IFT43, GUSBP15, LRRC23, TARBP1, RPF2, MBOAT1, NAF1, PPT2, TSPAN14, BG435723, AI912175,
GCNT1, PABPC1L, IMMP1L, ADORA2A-AS1, ZNF628, MNT, MPHOSPH8, ABCA2, 235493_AT, RDH11, ATP2A2, ARMCX4, AI754928, TMEM183BP, DENND6A, PHF12, PPIL3, ASPSCR1, FHIP2A, PPP1R9A, POU2AF1, MAP3K7CL, PSMA7, AA769100, C9orf78,
VTI1A, GTF2H4, DKK3, RFX3, CCDC34, POLR1H, RMND5B, DCLRE1C, SRSF8, HCG18, POLR1C, NPEPL1, ANXA6, PDE4B, AURKAIP1, PPM1E, HACL2, PNISR, MAP2K5, TRMT44, 221589_S_AT, ASB7, SMOC1, PRELID3A, MICAL3,
AL536101, LOC728475, MRPL14, ISY1, ATAD3A, MANSC1, AGAP5, TSPAN10, STX8, MCEMP1, MRPL21, GPATCH2, LOC153546, FAM133DP, HNRNPH2, PSPC1, ITGB3BP, NOL8, 1570110_AT, AFG2B, E2F6, AW135003, NRP1, PHACTR1, FEM1B,
SMC2, BC042991, WLS, ENY2, 229255_X_AT, AKIP1, LIAS, GPS1, RMDN3, ZNF184, CNTNAP2, AW301235, GANC, ERMARD, AI681581, ZNF593, TBC1D24, CHCHD10, PRR12, SDHAP2, MTSS1, SMIM19, PERP, COBLL1, AI042187,
242424_AT, SON, MPST, AF279782, 216824_AT, TRA2B, TNFRSF13B, CALML3, AW274560, RIN3, MTG2, HAUS7, SPX, TDP1, SHPRH, ATP5F1D, CPS1, MRPS25, TLCD1, LINC00598, MAPKBP1, 237153_AT, TSSC4, UBQLN1, SYNCRIP,
ODF2L, NPLOC4, 242888_AT, SRM, AA972409, PHF5A, DDX56, SIPA1L1, AK024606, TRPC4AP, CUEDC1, PPP4R2, PIGF, LOC100507246, CTDSP2, BC041933, HSP90AA1, GNAZ, BAHCC1, AA890362, ANGPTL8, FBXO4, 1556347_AT, TATDN1, RAD21,
SETP4, MAP2K6, GRAMD2B, SOX5, B4GALT2, SERP1, LMNB1, MAGOH, OTUD4, KBTBD3, TRMT2B, PATZ1, AGAP3, E2F2, MRPL37, IFNAR2, PDE4DIP, NUDT12, LSMEM1, RBM26-AS1, PIN4, CNTLN, BM352108, CBLL1, ICMT,
ZBED3, GSEC, SUN1, POLR2E, EIF3A, NR4A2, CTNNAL1, SEPTIN6, PARD3, MTDH, 217322_X_AT, SESN2, THOP1, GSPT1, SNORA21, NSD2, VAC14, PUM2, MRTFB, ZNF652, PDIK1L, BC033702, PTOV1, FBXO9, TSIX,
BRD8, RAN, BTBD6, BTF3, PFAS, ATRAID, MRPL51, NKAP, TUBGCP2, GPR146, H2BC11, FBXO43, AI808359, MYCN, AW953994, SEC63, SETD1B, ASPNAT, RGS12, DUS3L, LOC100289098, TMEM170B, BF515595, CPLX3, ZP1,
ZMYM3, SF3A3, GAS5, LRP8, UCHL5, RCN2, NFYA, DLX6, ERLEC1, TOMM70, AI922972, AI807341, PEX14, CCDC85C, TOR1AIP2, T67520, PPARA, MVB12B, NAA20, AI241540, 244486_AT, KLHL21, RC3H1, WDR36, ANAPC5,
LOC100506413, ANAPC4, YLPM1, AL110175, AW970888, AGAP1, PPM1K, NR2C2AP, UBXN6, SHANK3, TTTY1B, PIAS4, LOC728342, HLA-DQA2, ANKRD28, LOC643837, SNX10, KIF6, TOR1A, TRIOBP, ENHO, SHLD1, GLYR1, AA706790, TYMSOS,
AI189822, RECQL4, FUT8, TRIB3, TSPYL1, LOC729020, RFC3, PRXL2C, RPL13, BF589232, FRY, BTD, LOC100510451, RBM15B, TNPO3, AA620642, PDCD5, AI733955, FERMT1, NSFL1C, AF119913, MON1B, ELP1, ASCC2, ZNF202,
ACAD9, SFXN1, UQCR10, AW274468, ELP2, CIRBP, LOC100291393, GNA12, LRRFIP1, BAG1, AFDN, TBC1D7, TAF15, COX5A, CHST6, RIOX2, DSN1, TERF1, KIF21B, ELFN1, KLHL3, 240128_AT, WDR35, GLRX5, ZDHHC18,
GNAQ, KLHL25, ALG1, PSMD12, ANLN, 242358_AT, 230580_AT, HOOK1, ZNG1A, EPPK1, PTTG3P, SRSF10, ACSF3, PBK, SHLD2, NGDN, ZNF23, ZNF800, TNFRSF1A, AI935541, ARHGEF39, RBPMS2, 240842_AT, MAPK1IP1L, CSE1L,
SCAND2P, ELP5, C15orf61, SYNJ2, CHAF1B, RFC4, AA908956, CALM1, C19orf48P, KGD4, LOC100288778, PTK7, ASPH, SETDB2, AW292751, NSDHL, SAP30L, AW290940, MIX23, CLTA, AL036662, 220450_AT, RAD51B, GCLM, TOP3A,
NDUFAF4, BF196874, FXN, NACC2, TENM2, SOX21, USP48, SELENOK, CLPTM1L, ACAA2, AL833029, HS1BP3, LOC100506128, TRIR, RALBP1, MAPKAPK5, FAM135A, SARS2, AL833811, METTL21A, IRAG2, BID, SLC31A1, SNHG17, TAS2R14,
LOC100128737, AURKC, HMGA1, LY6G5B, LRPPRC, TRMT10C, CCDC86, TEDC2, BUB1B, MZT2B, HEPACAM2, SGK3, MRPL18, DDX46, CYP4F3, GAS2L3, UNC13C, TXNRD2, LOC100134259, PPP3CB, ATP5ME, TNRC6B, LOC440335, CENPK, DEF6,
MAZ, RHOT1, ACTR5, AK022219, SCRIB, NRM, GCNT2, DNAJC4, GFOD3P, AKAP1, CLASP2, GDAP2, KISS1R, RPP14, ARFGAP3, ZNF778, PLCXD1, SLC12A7, FRG1, ZNF445, SLC7A1, EIF3M, SLC25A22, MYEF2, FLRT2,
TSFM, SURF4, NME3, IQCE, BICD1, DNAJC2, DUT, PRKACB, ZNF326, MANEAL, 235123_AT, SFXN2, SAA4, AL109710, 232790_AT, MTUS1, FASTK, ZHX2, TLE3, NDUFS8, TCP1, WDR12, H40696, VDR, POLQ,
SLC67A1-AS, TXNDC11, SENP3, CCNI, NRDC, MIER1, WASHC1, GPR75-ASB3, POGLUT3, WDR20, NAA35, RABL2A, SSBP1, ENOX2, PRKX, COIL, ZDHHC14, MZF1, BICRAL, BC017752, INHBC, LOC100507265, DCUN1D5, BE466077, CHD1,
LOC100510692, BAX, GMPPA, SLC24A1, MYCBP2, LOC100289187, AI097560, APOLD1, FASN, POLD3, GNL2, UBE2J2, AW268719, LOC150776, TRABD, KIAA1958, RASSF8, MIR3667HG, TMEM216, FICD, ZFTRAF1, SMDT1, SLC22A3, MOB2, ALDH1L1,
ZC3H15, ERVH-6, UGGT2, FAM217B, RLF, MALSU1, BBS9, AW205632, BOD1, PAGR1, NCBP1, MTLN, PAX6, MTHFSD, PCM1, ARHGEF1, TPD52, SLC25A15, AI656616, WTAP, DHX36, SCAF4, JMJD1C, BE965311, ORMDL3,
GK3, KCTD15, AI740796, LRRC47, AI424238, SLC25A37, ZNF496, IRS1, EXOSC2, STEAP1B, ARF6, UBTF, DLG1, NPFFR2, MBP, MAP6D1, SRA1, RBM39, IBA57, DEK, 241321_AT, UROS, BC028044, 242751_AT, AW572379,
TRAPPC13, PDCD10, GTF2H2B, SKA2, TMEM31, NOMO3, ACOT4, ME1, AI863194, ZNF100, AI733360, PSAT1, ALKBH8, VASH2, ALDH3A1, UBE2D2, MED30, ING1, AL133082, GYG2, PRPF4, 241702_AT, AI356405, AL080057, CA5BP1,
ULK4, ERVMER34-1, STT3B, AI301111, B9D2, U61087, TRIM24, TOPORS, EP300, BAG4, RNF208, LOC100505650, PIAS2, SGF29, ZNF827, TNK2, GSDMB, MED13, EXOSC4, USP3, GPX8, AL833138, SPTLC1, HMGB3P1, 240060_AT,
ERCC6L2, CPNE1, TUBGCP5, TBC1D10A, TMEM9, TTC3, CDADC1, FANCD2, N26620, BF512028, BYSL, NT5C, C1orf226, 1557193_AT, HAT1, EHMT1, IDH1-AS1, NMNAT1, HAAO, PSMC5, SNX5, CAMKMT, SRSF3, TYMS, NUP160,
KREMEN1, PPP2R5C, AA088543, CNNM3, SRSF11, SLC2A13, BNC2, PRPF38B, RAD51AP1, HGD, 217688_AT, CREBBP, ZNF24, FCER1A, LSM7, AF130074, PLA2G7, INTS3, COA7, PALM2AKAP2, CDCA8, ZNF43, 242787_AT, RRP7A, FBLN1,
BMI1, NDUFAF8, SULT1C2, NEK6, MYT1L, SEC61A1, NR2F2, COA6, ESPL1, ZFP36L2, SHC1, AK098258, STAU2-AS1, KLKB1, PSMD13, MTRF1, ANAPC16, COL3A1, PPIH, GNG7, CDK5RAP3, POLE3, RPAIN, COQ3, ATP9B

Set: ribavirin homo sapiens gpl570 gds4391 chdir
Study: GDS4391
